CPC005 A375 6H-maprotiline hydrochloride-10.0
Homo sapiens, Enrichr library LINCS L1000 Chem Pert

Set type: genes differentially expressed after treatment with a drug or compound
Resource: https://clue.io/

Up-regulated or higher (42):
AASS ACSL5 ADAM23 AHCYL2 ALDH18A1 ALDH4A1 ANGPT2 ASMT ATP2A3 BHMT BMX BTBD7 C1orf54 CD8B CDC45 CIB2 CRB1 DDR2 DKFZP434A062 DPF2 DSC3 FPGS GATA3 HSPH1 IFNA14
KERA KRT5 LDB3 LOXL3 MELK MVB12B NFIB NMT1 OGFRL1 OLFML2B PGAM1 PTPRJ RASSF2 TCF7 TDRD3 ZBTB3 ZPBP

Down-regulated or lower (27):
CHAT, HTR3A, PGRMC1, ADCK2, EPS15, GPD2, CTRB2, LRRC15, ADRB3, ACVR1B, AJAP1, ATG3, AVEN, NR3C1, LRP3, CCDC30, ALPG, CDH17, PLEKHH3, DOCK6, TAF1A, CTAG2, DPT, HTR2C, EBF2,
CACNG4, ABHD2
